Organism: Mus musculus
Source: Enrichr library RNAseq Automatic GEO Signatures Mouse
Set type: genes differentially expressed between conditions of a GEO RNA-seq study

Up-regulated or higher (250):
Egflam, Lhfpl2, Pmp22, Nbl1, Twist1, Ca3, Ano6, Chn2, Slc2a13, Wnt16, Ptprd, Stac, Golt1b, Col8a2, Lama2, Adamtsl1, Pdlim4, Tnfrsf19, Myh11, Igdcc4, Chst8, Tgfb3, Fkbp7, Cd300lg, Ddr2,
Fabp3, Lrrc15, Prrx2, Nell1, Slc38a11, Cthrc1, Sema3b, Lox, Timp4, Wfdc1, Smoc2, Gnai1, Lrrc17, Tspan3, Plin4, Cntfr, Ntrk2, Tub, Gpr173, Ednra, Prss23, Ptn, Mrgprf, Ndrg4, Pcdhga8,
Plp1, Ndn, Mdk, Efs, Cilp, Fez1, Ano1, C1qtnf9, Yif1b, Col15a1, Fxyd6, GM9747, Tns1, Ikbip, Podxl2, Praf2, Gxylt2, Zfp503, Gamt, Glt8d1, Dclk1, Gnas, Tnmd, Basp1, Selenom,
Olfml1, Entpd3, Pdzrn4, Dkk3, Bcan, Shisal1, Cma1, Tmem132a, Vstm4, Shank1, Omd, Pcsk5, Slc36a2, Cryab, Cavin4, Tafa5, Fbn2, Sema3d, Wnt5a, Cpz, Hhatl, Serf1, Adh1, Aldh1l2, Cavin1,
Lpar3, Psd3, Entrep1, Sfrp2, Slc17a8, Tceal8, Mcf2l, Tcea3, Entpd4b, Acacb, Ltbp4, Tppp3, Gpr153, Lmod1, Tbx2, P4ha3, Mab21l2, Itm2a, Tagln, Cacna1g, Ramp1, Nr4a2, Nsg1, Matn2, Myom3,
Fhl1, Nkd1, Igfbp7, Hapln4, Shisa2, AC152063.15, Cldn19, Arl4d, Nmnat2, Dner, Lmcd1, Fndc1, Meox2, Gabra3, Pdpn, Mfap4, Chodl, Ccl21a, Dact3, Cilp2, Serping1, Coq10a, Ogn, Wnt9a, Fhod3,
Nfix, Hmcn2, GM20721, Cpxm2, Dpt, Arhgef10, Fam114a1, Sema3c, Mest, Htra3, Cpeb1, Myrip, Gstm2, Dmpk, Loxl2, Fbln2, Oxtr, Six1, Sult5a1, Cybrd1, Mgll, C1s1, Il11ra1, Mcpt4, Six5,
Ntan1, Efna5, Mylk, Ostn, Lgi4, Apcdd1, Sfrp1, Chpf, Art1, Btnl9, Dab2ip, Gask1a, Aspn, Ccn3, Clip4, Mfap5, Igfbp6, Cygb, Tpsb2, Slc20a2, Scn1b, Cav1, Mustn1, Gm29216, Insc,
Bglap, Thbs4, Aoc3, Rerg, Abi3bp, Penk, Prrc1, Pdgfd, Tnxb, Xirp1, Myo16, Metrnl, Postn, Kdelr2, Angptl2, Ablim3, Bglap3, Acta2, Plekhg4, Fkbp14, Arf4, Fras1, Ptgfrn, Atf5, Sh3d19,
Itgbl1, Lum, Megf6, Prss35, AI464131, H3c14, Scara5, Clec11a, Cilk1, Dlx6, Ift20, Des, Arhgap42, Dcn, Lgals1, Dlx5, Hr, Grin2a, Igf2, Astn2, Fxyd1, Apod, LHFP, Tmem45a, Kdelr1

Down-regulated or lower (250):
5031439G07Rik, Aagab, Ablim1, Acan, Acly, Adam8, Adnp, Aff3, AIM1, Akap12, Akna, Aldh1a3, Aldoc, Anxa8, Apobr, Arhgap25, Arhgap30, Arsb, Arsi, Atp6v0d2, Atp6v1a, Atp6v1b2, Atp6v1c1, Atp6v1e1, B3gnt2,
Bach2, BC094916, Bmp6, Bst1, Btk, Calml3, Ccr1, Cd180, Cd22, Cd28, Cd55, Cd68, Cd79a, Cdk18, Cds1, Cemip, Cep192, Cfap43, Chad, Chaf1b, Chd1, Chst3, Clcn7, Clec3a, Cnmd,
Cntrl, Col10a1, Col2a1, Col9a1, Col9a2, Col9a3, Comp, Coro7, Cplx2, Crispld1, Csf1r, Csmd1, Dcstamp, Ddx60, Dgkd, Dgki, Dnajc22, Dock11, Dock2, Dock5, Dock8, Drc7, Dusp4, Dusp5, Eif2ak2,
Elovl6, Emb, Enc1, Eps8l2, Epyc, Erap1, Ero1b, Ets1, F13a1, Fam169b, Fbxl12, Fmnl1, Fnbp1, Fndc9, Foxp1, Frrs1, Fxyd2, Fxyd3, Gdpd2, Gem, Gfod1, Ggt5, Glb1, GM20425, Gm29394,
Gnptab, Gpd1l, Gpr137b, Gpr68, Grem1, Grk2, Grk3, Gusb, Gvin-ps6, H2-Q10, H2-Q5, Hapln1, Hck, Hexb, Hip1r, Hmga1, Hs3st3b1, Hyal1, Ighv1-26, Ighv1-64, Ighv1-82, Igkj5, Igll1, Ihh, Iigp1c,
Ikzf3, Il17b, Il17ra, Il1b, Il1rn, Il6ra, Inpp5d, Inpp5j, Rif1, Iqgap1, Itga1, Itgax, Itgb2, Itgb3, Itpr2, Itpr3, Itsn2, Kif21b, Laptm5, Lcp2, Lef1, Lemd1, Lgals9, Llgl2, Loxl4,
Lrrn3, Matn1, Matn3, Mcoln2, Melk, Meltf, Mgat4a, Mmp10, Mmp9, Mocos, Mov10, Nckap1l, Nfam1, Nfkb1, Nfkbie, Nlrc5, Nos1, Nos1ap, Notch1, Nsd2, Ocstamp, Olfm4, Orai2, Oscar, Mia,
Parp1, Pced1b, Pcolce2, Pde11a, Pgam1-ps2, Piezo1, Pik3ap1, Pik3c2b, Pik3cb, Pik3cd, Pik3r5, Pkn1, Pkp2, Plekhb2, Plekhm1, Plekho2, Pou2af1, Ppp1ccb, Prkg2, Prps1l3, Psd4, Ptk2b, Ptpn22, Ptpre, R3hdml,
Rbmxl1, Reln, Rhbdf2, Rnd1, Rufy4, Samhd1, Sapcd2, Scaf11, Scin, Scube3, Serinc5, Serpina3g, Serpind1, Shmt1, Shtn1, Siglec15, Sit1, Slc1a1, Slc37a2, Slc38a1, Slc6a1, Lat2, Slc9b2, Slfn5, Smarca4,
Snn, Snorc, Snrnp200, Spi1, Spib, Sstr2, Stk10, Stk26, Strbp, Svep1, Tcf3, Tespa1, Thada, Tm4sf19, Tmprss3, Lcp1, Trem1, Trpv2, Tubb2b, Vav1, Wdfy4, Wnk4, Wscd2, Xrcc6, Xylt1

Gene set: Mechanical Sensing Piezo1 Osteoblast-Osteoclast GSE135282 1
Study: GSE135282
